BRD-K61033289_15-Deoxy-?12,14-prostaglandin J2_A673_6.0_h_10.0_um
Homo sapiens, Harmonizome dataset LINCS L1000 CMAP Signatures of Differentially Expressed Genes for Small Molecules

Set type: small molecule perturbation
Association: gene-small molecule associations by differential expression of gene following small molecule perturbation
Measurement: gene expression by L1000 assay

Increased expression (73):
- 1060P11.3
- ABCB6 (ATP binding cassette subfamily B member 6 (LAN blood group))
- ABHD4 (abhydrolase domain containing 4, N-acyl phospholipase B)
- AKR1B1 (aldo-keto reductase family 1 member B)
- AKR1B10 (aldo-keto reductase family 1 member B10)
- AKR1C1 (aldo-keto reductase family 1 member C1)
- AKR1C2 (aldo-keto reductase family 1 member C2)
- AKR1C3 (aldo-keto reductase family 1 member C3)
- ASNS (asparagine synthetase (glutamine-hydrolyzing))
- ATF3 (activating transcription factor 3)
- AZU1 (azurocidin 1)
- BAG3 (BAG cochaperone 3)
- C6orf62 (chromosome 6 open reading frame 62)
- CEACAM6 (CEA cell adhesion molecule 6)
- CHAC1 (ChaC glutathione specific gamma-glutamylcyclotransferase 1)
- CLDN10 (claudin 10)
- CLGN (calmegin)
- CSTA (cystatin A)
- CXCL8 (C-X-C motif chemokine ligand 8)
- DDIT4 (DNA damage inducible transcript 4)
- DEFB1 (defensin beta 1)
- DNAJB1 (DnaJ heat shock protein family (Hsp40) member B1)
- DNTTIP2 (deoxynucleotidyltransferase terminal interacting protein 2)
- DRC9 (dynein regulatory complex subunit 9)
- EGF (epidermal growth factor)
- EGFR (epidermal growth factor receptor)
- ELANE (elastase, neutrophil expressed)
- FABP5 (fatty acid binding protein 5)
- FOSL1 (FOS like 1, AP-1 transcription factor subunit)
- GADD45A (growth arrest and DNA damage inducible alpha)
- GCLM (glutamate-cysteine ligase modifier subunit)
- GNG11 (G protein subunit gamma 11)
- GULP1 (GULP PTB domain containing engulfment adaptor 1)
- HBB (hemoglobin subunit beta)
- HMOX1 (heme oxygenase 1)
- HSP90AA1 (heat shock protein 90 alpha family class A member 1)
- HSPA1A (heat shock protein family A (Hsp70) member 1A)
- HSPA6 (heat shock protein family A (Hsp70) member 6)
- HSPH1 (heat shock protein family H (Hsp110) member 1)
- IFI27 (interferon alpha inducible protein 27)
- IFI44 (interferon induced protein 44)
- KLF4 (KLF transcription factor 4)
- LAPTM4B (lysosomal protein transmembrane 4 beta)
- MATN2 (matrilin 2)
- ME1 (malic enzyme 1)
- MS4A3 (membrane spanning 4-domains A3)
- MSLN (mesothelin)
- NBPF10 (NBPF member 10)
- NQO1 (NAD(P)H quinone dehydrogenase 1)
- PAPOLA (poly(A) polymerase alpha)
- PIGG (phosphatidylinositol glycan anchor biosynthesis class G (EMM blood group))
- PIR (pirin)
- PLAU (plasminogen activator, urokinase)
- POPDC3 (popeye domain cAMP effector 3)
- RAB5IF (RAB5 interacting factor)
- SEL1L3 (SEL1L family member 3)
- SFRP4 (secreted frizzled related protein 4)
- SIK1 (salt inducible kinase 1)
- SLC75A1 (solute carrier family 75 member 1)
- SLC7A11 (solute carrier family 7 member 11)
- TCIM (transcriptional and immune response regulator)
- TFPI2 (tissue factor pathway inhibitor 2)
- TGFBI (transforming growth factor beta induced)
- TGIF1 (TGFB induced factor homeobox 1)
- TRIM16 (tripartite motif containing 16)
- TSPAN7 (tetraspanin 7)
- TXN (thioredoxin)
- TXNRD1 (thioredoxin reductase 1)
- UCHL1 (ubiquitin C-terminal hydrolase L1)
- VLDLR (very low density lipoprotein receptor)
- WWP1 (WW domain containing E3 ubiquitin protein ligase 1)
- XAF1 (XIAP associated factor 1)
- YWHAZ (tyrosine 3-monooxygenase/tryptophan 5-monooxygenase activation protein zeta)

Decreased expression (42):
PDLIM3 ALCAM PLN CHGB GPRC5B AMIGO2 CBLB NNMT RIN2 CXCL9 CYRIA TLR4 RGS5 APOLD1 LMO3 APOD HES1 WFDC1 CCNE2 MCUB TNS3 ARHGDIB MAN1C1 RRP8 TCF4
SLC29A1 PXDC1 CCL19 GASK1B A2M SCGB2A2 SOX11 REEP1 PLK1 ID4 HLA-DPA1 MMP9 ADA S100A1 PPA1 NEDD9 PAPSS2
